Ataluren_NCI-H596
Homo sapiens, Harmonizome dataset Tahoe Therapeutics Tahoe 100M Perturbation Atlas

Ataluren perturbation in NCI-H596 cell line (Tahoe Therapeutics)

Set type: drug perturbation
Association: gene-drug perturbation associations by differential expression of gene following drug perturbation
Measurement: gene expression by RNA-seq

Increased expression (100):
STC1, SPAG9, PGK1, COL6A3, GOLGA4, RPLP2, ADAMTS6, JARID2, RAB2A, RLF, NDRG1, KCNMA1, PCM1, NOP58, NGLY1, INHBA, AKT3, SOD2, FTL, ITGB1, WAC, DSTN, EGFR, DHX9, P4HA1,
SP3, UBR5, RBPJ, RAB1A, MBNL1, SYNCRIP, TRA2A, HNRNPH1, ACTN4, HSP90AA1, TPD52, ZMYM2, PPP1R15A, MMAB, TRAM1, LOC112694756, USP9X, CALM2, CTNNB1, ASAP1, PPP2R2A, WDR45B, EIF4A1, MYH9, NIPBL,
WSB1, NKTR, H3-3B, BNIP3L, HSPA5, YWHAZ, MARCHF6, KDM2A, RNF145, COG5, UGCG, NUMB, MBNL2, CSDE1, TOP2A, TRIP12, ERRFI1, CHD1, HNRNPA2B1, EGLN1, RTN4, CUL3, PSME4, AHNAK, NAP1L1,
HNRNPA1, RAB7A, PCBP2, USP34, EIF1, ADAM17, TNRC6B, SEPTIN7, PICALM, CCNL1, ITCH, PEAK1, PPP6R3, SET, PTK2, DENND1A, ZNF292, GLS2, HNRNPU, DNAJC5, TPR, TAF1D, ANKRD11, TRIO, KDM3A

Decreased expression (100):
- GAPDH (glyceraldehyde-3-phosphate dehydrogenase)
- HSP90B1 (heat shock protein 90 beta family member 1)
- PDE4D (phosphodiesterase 4D)
- IMMP2L (inner mitochondrial membrane peptidase subunit 2)
- IGFBP3 (insulin like growth factor binding protein 3)
- TPT1 (tumor protein, translationally-controlled 1)
- TMSB10 (thymosin beta 10)
- ASPH (aspartate beta-hydroxylase)
- EFNA5 (ephrin A5)
- RPS8 (ribosomal protein S8)
- MYOF (myoferlin)
- POTEF (POTE ankyrin domain family member F)
- RPL37A (ribosomal protein L37a)
- GPC6 (glypican 6)
- AGAP1 (ArfGAP with GTPase domain, ankyrin repeat and PH domain 1)
- GBE1 (1,4-alpha-glucan branching enzyme 1)
- SND1 (staphylococcal nuclease and tudor domain containing 1)
- RPL35A (ribosomal protein L35a)
- PDE10A (phosphodiesterase 10A)
- NKD1 (NKD inhibitor of Wnt signaling pathway 1)
- NPAS2 (neuronal PAS domain protein 2)
- PTMA (prothymosin alpha)
- RPS6 (ribosomal protein S6)
- ACTG1 (actin gamma 1)
- MYO1E (myosin IE)
- SQSTM1 (sequestosome 1)
- RPS27 (ribosomal protein S27)
- OXR1 (oxidation resistance 1)
- BBX (BBX high mobility group box domain containing)
- NCOA3 (nuclear receptor coactivator 3)
- VMP1 (vacuole membrane protein 1)
- IGF2BP2 (insulin like growth factor 2 mRNA binding protein 2)
- ENO1 (enolase 1)
- ZNF609 (zinc finger protein 609)
- TMTC2 (transmembrane O-mannosyltransferase targeting cadherins 2)
- ZBTB20 (zinc finger and BTB domain containing 20)
- TANC2 (tetratricopeptide repeat, ankyrin repeat and coiled-coil containing 2)
- JMJD1C (jumonji domain containing 1C)
- EXT1 (exostosin glycosyltransferase 1)
- LRBA (LPS responsive beige-like anchor protein)
- CRIM1 (cysteine rich transmembrane BMP regulator 1)
- PLCB1 (phospholipase C beta 1)
- PRKCA (protein kinase C alpha)
- ARID4B (AT-rich interaction domain 4B)
- PHLDA1 (pleckstrin homology like domain family A member 1)
- KIF16B (kinesin family member 16B)
- HMGA1 (high mobility group AT-hook 1)
- AKAP12 (A-kinase anchoring protein 12)
- VCL (vinculin)
- VIM (vimentin)
- DCBLD2 (discoidin, CUB and LCCL domain containing 2)
- LPP (LIM domain containing preferred translocation partner in lipoma)
- CANX (calnexin)
- RUNX1 (RUNX family transcription factor 1)
- HIVEP3 (HIVEP zinc finger 3)
- P4HB (prolyl 4-hydroxylase subunit beta)
- PDS5A (PDS5 cohesin associated factor A)
- CDH13 (cadherin 13)
- SEMA3A (semaphorin 3A)
- HELZ (helicase with zinc finger)
- PDSS2 (decaprenyl diphosphate synthase subunit 2)
- PSD3 (pleckstrin and Sec7 domain containing 3)
- PDIA3 (protein disulfide isomerase family A member 3)
- SIK3 (SIK family kinase 3)
- DLC1 (DLC1 Rho GTPase activating protein)
- RORA (RAR related orphan receptor A)
- RPS24 (ribosomal protein S24)
- RIMS2 (regulating synaptic membrane exocytosis 2)
- PRELID2 (PRELI domain containing 2)
- SCFD1 (sec1 family domain containing 1)
- MEF2A (myocyte enhancer factor 2A)
- FAF1 (Fas associated factor 1)
- SMYD3 (SET and MYND domain containing 3)
- MON2 (MON2 regulator of endosome-to-Golgi trafficking)
- ERBIN (erbb2 interacting protein)
- NAV2 (neuron navigator 2)
- SLC38A2 (solute carrier family 38 member 2)
- HM13 (histocompatibility minor 13)
- RAD51B (RAD51 paralog B)
- DST (dystonin)
- SRRM2 (serine/arginine repetitive matrix 2)
- FTH1 (ferritin heavy chain 1)
- YEATS2 (YEATS domain containing 2)
- EEF2 (eukaryotic translation elongation factor 2)
- ROBO2 (roundabout guidance receptor 2)
- SERPINE1 (serpin family E member 1)
- MED13L (mediator complex subunit 13L)
- RRAS2 (RAS related 2)
- ARB2A (ARB2 cotranscriptional regulator A)
- AKAP13 (A-kinase anchoring protein 13)
- ATRX (ATRX chromatin remodeler)
- RPL7 (ribosomal protein L7)
- GNAS (GNAS complex locus)
- KDM4C (lysine demethylase 4C)
- ZC3HAV1 (zinc finger CCCH-type containing, antiviral 1)
- ARPC2 (actin related protein 2/3 complex subunit 2)
- RPLP0 (ribosomal protein lateral stalk subunit P0)
- ADNP (activity dependent neuroprotector homeobox)
- RPLP1 (ribosomal protein lateral stalk subunit P1)
- YWHAE (tyrosine 3-monooxygenase/tryptophan 5-monooxygenase activation protein epsilon)
